Organism: Homo sapiens
Source: Harmonizome dataset LINCS L1000 CMAP Signatures of Differentially Expressed Genes for Small Molecules
Set type: small molecule perturbation
Association: gene-small molecule associations by differential expression of gene following small molecule perturbation
Measurement: gene expression by L1000 assay

Increased expression (90):
EXT1, BTG2, ST6GALNAC5, PTGER4, HES1, RRP8, GBP1, SGK1, IL6, CARMIL1, MT1X, H2BC8, RHOB, IGKV4-1, IGFBP7, SOX9, MOK, CXCL14, S100A9, TUFT1, PTGS2, DSP, CD24, KRT17, JCHAIN,
CPE, RGS1, IGKV1-5, TIPARP, PHLDA2, H1-0, ADAMTS1, NR4A2, SEMA3C, PDE4B, TRPS1, FHL1, IGHD, CAST, CCL20, RGS2, KLF4, CD9, CFB, RGS5, CXCL8, DPYSL3, CYBB, ID2, VTCN1,
AREG, CSTA, GADD45A, CHIC2, APOC1, PTPRK, IGLJ3, CCN1, JUN, SIK1, FOS, FGFR2, HLA-DQA1, EGR1, EIF5A, TXNIP, NFKBIA, SOX4, MT1E, EPAS1, 1060P11.3, IGKC, CXCR4, MT1HL1, ID1,
MCL1, NDRG1, DUSP1, FOSB, CXCL2, BIRC2, NTRK2, BAG3, GUSBP11, ANOS1, ATF3, S100A8, PMAIP1, DNAJB4, HNRNPH1

Decreased expression (35):
- ATF5 (activating transcription factor 5)
- B3GNT1
- B4GALT6 (beta-1,4-galactosyltransferase 6)
- CA12 (carbonic anhydrase 12)
- CANT1 (calcium activated nucleotidase 1)
- CD59 (CD59 molecule (CD59 blood group))
- CHAC1 (ChaC glutathione specific gamma-glutamylcyclotransferase 1)
- CTTN (cortactin)
- FAP (fibroblast activation protein alpha)
- FCGBP (Fc gamma binding protein)
- FLG (filaggrin)
- GOLGA8A (golgin A8 family member A)
- HOXB7 (homeobox B7)
- HPGD (15-hydroxyprostaglandin dehydrogenase)
- MARCKS (myristoylated alanine rich protein kinase C substrate)
- MARCKSL1 (MARCKS like 1)
- METRN (meteorin, glial cell differentiation regulator)
- MMP11 (matrix metallopeptidase 11)
- NRN1 (neuritin 1)
- OLFML3 (olfactomedin like 3)
- PGAM1 (phosphoglycerate mutase 1)
- POU4F1 (POU class 4 homeobox 1)
- PTGES (prostaglandin E synthase)
- SCD (stearoyl-CoA desaturase)
- SLC35A1 (solute carrier family 35 member A1)
- SLC7A11 (solute carrier family 7 member 11)
- SPINK5 (serine peptidase inhibitor Kazal type 5)
- SRC (SRC proto-oncogene, non-receptor tyrosine kinase)
- STEAP1 (STEAP family member 1)
- TARBP1 (tRNA guanosine 2 -O-methyltransferase TARBP1)
- TCN1 (transcobalamin 1)
- TFF3 (trefoil factor 3)
- TLCD3A (TLC domain containing 3A)
- UBE2E3 (ubiquitin conjugating enzyme E2 E3)
- UCHL1 (ubiquitin C-terminal hydrolase L1)

Set: BRD-M86331534_BJM-ctd2-9_SNUC4_6.0_h_10.0_um
